Organism: Homo sapiens
Source: ChEA3 benchmark signatures
Content: genes that change after knockdown of a transcription factor in a lymphoblastoid line

Genes (600):
NAPSB, SQLE, BIK, MOB2, FBXW5, C21orf91, TNS3, RHOBTB3, ATP6V1D, SNHG15, A4GALT, NT5DC1, ABCA5, FAM149B1, PEX14, MAP2K1, RPS19BP1, SLC44A1, ZNF358, C19orf48P, LY6G5C, WSB2, RPP25, PRDX6, RAB9A,
COL9A2, FKBP2, DNASE2, HOXB4, MAML2, DENND2D, CACNA1S, PITPNB, CYTH1, POLR2E, SNTB1, RNF187, HEPH, KIFAP3, CSRP1, ZNF75A, PPP2R2D, PATL2, RRAS2, ATL3, RMI2, SYNJ2BP, SLC75A1, ALDOB, REV1,
HDHD3, SLC16A5, TMEM33, BAIAP2L1, SDHB, GSTZ1, XPR1, ZXDB, LTA, LRRC31, SNORD15B, LRRC20, TTC38, NINJ2, TLR4, LSR, KAT8, RMDN3, REXO1, TRAF3IP2, GUSB, ADA2, SERPINB9P1, SLC37A1, STAM2,
GNA13, AMER1, CAMP, MRPL37, VPREB3, NR1H2, PKD2, ATP6V0C, MSMO1, AFF4, FKBP15, IKZF2, TCFL5, GCC2, LPAR2, ZNF232, PECR, NAB1, PRDM1, RBP5, EPDR1, CHST14, ZNF331, STAU2-AS1, MUTYH,
PHLPP2, KCNJ15, UHMK1, BTN3A1, SLC5A10, SMAD5, BHLHE22, TASL, CCND3, TSC22D3, PHKA1, ASTE1, PPP2R5A, SNX22, USP24, SPRR1A, UTP14A, MFHAS1, HAVCR2, BATF, CARD8, ZNF671, PTPN23, KRT18, APOBEC3B,
IGLL1, B4GALT2, FASTKD3, LCMT2, STAMBP, CENPI, SNX1, NFYB, SSR1, BTLA, CYP1B1, GLS2, LHX2, HES4, RSPH3, KLHL36, MMP7, SDF2, HLA-DOB, CBR4, HELLS, LACTB, ZCCHC8, MAIP1, BIRC3,
CMC2, ZCWPW1, NARS1, LGALS8, COX7A2L, ACSS2, PICK1, CYBRD1, CCDC126, SLC9A7, ANLN, WDR26, GPX7, PCDH18, PSMD7, SP140L, DBNL, LMO3, BACH1, OXTR, GTF2H5, MARCHF7, NEUROG2, ARSA, SLC39A1,
CHI3L2, ZNF22, ZNF805, ZNF672, VAV1, CREBBP, ACY3, JMJD4, UBXN2B, NUB1, JAG1, NUDT14, TMEM185B, GNG8, FLRT3, NTAQ1, PMM1, CXCL10, CXCR5, IL23A, FIG4, EHBP1, RPLP2, HYLS1, SLC4A7,
IFFO1, SKP2, FN3KRP, MYF6, MRPL38, LHFPL6, KIAA0930, ID3, PARM1, MOXD1, CTPS2, SLC25A43, ZNF165, VPS29, DHPS, BAX, STX3, NIBAN2, VCAM1, RAB2B, CCM2, FKBP9P1, INKA1, ING1, FAM81A,
ANKRD22, TEC, PGM2, CACNB4, ANKRD46, XPNPEP1, DHX32, TWSG1, CABLES1, FGR, CASD1, NRSN2, RNF214, DHX36, CCR7, RPRD2, LOC100128398, FAM217B, APIP, YWHAH, ABHD12, GID4, ADGRE1, PPP2R5B, PLP2,
ODAD3, WSB1, TPGS2, SP110, ATP6V1E2, CCR6, SAR1B, FERMT3, ZNF207, FAM221A, HLA-DRA, NANOS3, GPRC5C, GPRASP1, ANG, MAP4K1, CRTAP, SENP2, SYNE2, LEF1, CACUL1, CD83, CCDC28B, PPIC, RAB29,
RIMS3, BTN2A2, LGALS14, PPP1R15A, SKI, CWC22, CPS1, EMC9, PRNP, PTGER4, MIB2, LILRB2, KANSL3, PICALM, SPINT2, RAB11FIP1, AIF1, TIMD4, MYADM, L3HYPDH, CIITA, MRS2, LAPTM5, GNB1, BECN1,
ELAPOR2, HDDC3, DUS4L, IQCK, MYL2, TCF12, SLC9A3-OT1, IRAG2, ATP1A1, PPP1CB, UVRAG, MTAP, DUSP3, TMEM120A, CDC42SE2, MCEE, PTTG3P, SGPP2, FOXJ3, RXRA, TPTE2, SEPTIN9, CCND2, LMBR1, POLE4,
ACKR3, SMYD5, PMPCA, STXBP4, TYW3, PIEZO2, CCNDBP1, EEIG1, MARCKSL1, ZNF823, RIMKLB, LANCL1, FRAT2, EIF3J-DT, CCL22, STING1, MAZ, PRC1, HDHD2, SMAD3, RTN2, ZNF32, ASB9, ERMP1, TATDN3,
FXYD5, LRRK1, S100A10, ESAM, GNB2, PCTP, CHCHD6, RIPK4, IFNG, GDF15, EXOSC1, CYSTM1, LMTK3, IFI27L1, SLC20A1, IRF4, EPN1, NPC2, TMED7, RIMS2, SIRT1, MYL12B, ENOPH1, KCNE5, AP2S1,
MT1F, RIPOR2, ZNF784, SLC35A3, SEPTIN1, GPER1, ATP6V0E2, SERPINB9, ODC1, MMUT, TYROBP, CTSS, PTP4A3, CCR1, DNPEP, CCT4, RIPK2, C2orf15, ZNF215, GBP1, TMEM108, NEURL3, POC1B, IRAK4, TSPAN5,
PAOX, DDR1, LRRC1, GLUD1, SGSH, NCF4, SLC38A1, PALS1, CHCHD4, IFT74, VTA1, ZNF691, KLK1, RPL7L1, FOXA3, RPL11, NRP1, PTBP3, PDXDC1, TBC1D10C, TBX19, BLCAP, RHOV, LTB, IL40,
PITX1, CLIC4, ZNF333, PRRC1, JUN, GBP4, MIR106A, EOLA1, USP22, ZNF84, SLC18B1, SLC25A10, IL1A, SCO1, SLC27A2, NCF1C, WHAMM, ILF2, STAT6, HSH2D, MAPK13, CCDC93, FBXL17, LINC02275, TMEM151B,
NDRG4, TNFRSF9, CFAP119, E2F2, TESK1, WARS1, PPP2R3C, AP3M2, VPS51, SPAG6, TMED5, TRADD, PRCP, CETN2, C18orf54, B4GALNT4, ABCC9, RAD9A, SRSF4, DCLK3, TUSC2, MTCH1, ATP6V1B2, PLP1, DHODH,
LRTOMT, ABHD14A, CLDND1, HAUS8, BRD7, TENT5C, UBE3A, GTF2H3, GCNT3, DMKN, RANBP2, SLC36A1, PLEKHA1, ENPP5, MYBPH, ACP5, ARHGAP23, CCDC171, ATOSB, GALE, APPL2, CDCP1, ITK, CBY3, IZUMO4,
NUDT1, RMDN1, CALN1, EI24, CINP, NETO2, MIPEP, ATAD2, ICAM1, GZMB, CA4, BSPRY, FADS1, CLRN1, PCED1A, FUT4, DEXI, LCMT1, RAB1A, TNFRSF18, ZDHHC12, TIMP1, ITPKB, CREG1, ANXA3,
RERE, DGCR6, SERPINB1, MKLN1, FCRL4, EIF4E3, GCHFR, CEP55, JAK1, CRB3, PLXNB1, DGUOK, RADX, MIR335, EXOC4, CXCL8, NKAPD1, KATNBL1, CLK1, SYCE2, HELZ2, ATL1, LY86, GPATCH3, TYMS,
SUCLG1, ARG2, EIF4ENIF1, RASSF2, PAPSS2, PRKCB, DGKD, CNNM4, LRRC57, SESN3, NQO1, DNAJB9, CEBPB, ITPR3, TOMM34, CLC, WDR89, SERTAD2, CCDC27, EPSTI1, PLPP3, HEY1, LPAR1, KLHL13, RTN4,
ARHGAP9, SNX27, NSMCE3, PIM1, NFKBIE, PMVK, ZNF146, JOSD2, KDM5B, RTL9, CD9, EDRF1, EOGT, SLC35F3, OXR1, RPA3, PBX3, RASA3, RGCC, FADD, ARK2C, SLMAP, DDIT4L, TSNAX, PTPN6

Experiment: E2F6
